Gene list: trifluoperazine-1649
Species: Homo sapiens
Database: Harmonizome dataset CMAP Signatures of Differentially Expressed Genes for Small Molecules
Set type: small molecule perturbation
Association: gene-small molecule associations by differential expression of gene following small molecule perturbation
Measurement: gene expression by microarray

Increased expression (99):
DUSP1 MALL AKR1C1 PKLR TNFRSF10B LINC03124 CCNG2 ARL2BP DNAJB9 H3C2 IRS2 SOX9 CGA HMGCS1 ATF3 LAMP1 SEC24A INSIG1 SPINK4 PMAIP1 AKR1C2 WHRN B3GALT4 KLHL28 DNAJC4
GRB10 RYR2 ABCA12 PTGES PLA2G3 KLF6 ADPRM FARP2 TNFAIP3 FAM186A JUN ETS2 NR4A1 TRIM29 ARTN BMERB1 CEP68 ZNF141 FSCN1 TPP1 DDIT4 LPIN1 FGFR4 VEGFA FGFR1
BIRC3 DDIT3 PIM1 ING1 C14orf93 MAP1LC3B SLC7A11 MST1R DUSP4 CHAC1 ARFGAP3 MAFF ICAM1 VAC14 TRAK1 INHBE AQP3 CFHR4 ULBP2 INSR EGR3 LMNA EGR1 SLC4A7 H2BC11
ALS2CL CD44 PPP2R3A STRN3 CAVIN1 PRLR SAT1 PHLDA1 ALCAM CEMIP NEAT1 ISG20 GPC1 H2AC13 FDFT1 SVIL KLHL24 PPP5C TRIM2 EGFL7 FOS GRIK5 IDI1 SCD

Decreased expression (99):
- LIG1 (DNA ligase 1)
- PTPRU (protein tyrosine phosphatase receptor type U)
- JADE3 (jade family PHD finger 3)
- CRY2 (cryptochrome circadian regulator 2)
- ACIN1 (apoptotic chromatin condensation inducer 1)
- SUV39H1 (SUV39H1 histone lysine methyltransferase)
- SLC16A6 (solute carrier family 16 member 6)
- ZNF768 (zinc finger protein 768)
- TPCN1 (two pore segment channel 1)
- BRINP3 (BMP/retinoic acid inducible neural specific 3)
- PUS7L (pseudouridine synthase 7 like)
- GDPD3 (glycerophosphodiester phosphodiesterase domain containing 3)
- ELOVL4 (ELOVL fatty acid elongase 4)
- ENTPD7 (ectonucleoside triphosphate diphosphohydrolase 7)
- PCDHB3 (protocadherin beta 3)
- NDST2 (N-deacetylase and N-sulfotransferase 2)
- BCOR (BCL6 corepressor)
- COPS7B (COP9 signalosome subunit 7B)
- SLC25A10 (solute carrier family 25 member 10)
- ZFAND3 (zinc finger AN1-type containing 3)
- ABHD14A (abhydrolase domain containing 14A)
- KLHL21 (kelch like family member 21)
- SMYD5 (SMYD family member 5)
- UBTF (upstream binding transcription factor)
- PLEKHG6 (pleckstrin homology and RhoGEF domain containing G6)
- GIT1 (GIT ArfGAP 1)
- OTUD3 (OTU deubiquitinase 3)
- TRMU (tRNA mitochondrial 2-thiouridylase)
- LOC202181
- CLASP1 (cytoplasmic linker associated protein 1)
- CLSPN (claspin)
- MAP1S (microtubule associated protein 1S)
- MRM1 (mitochondrial rRNA methyltransferase 1)
- HOXC13 (homeobox C13)
- GMIP (GEM interacting protein)
- DDX54 (DEAD-box helicase 54)
- EPN3 (epsin 3)
- ERCC8 (ERCC excision repair 8, CSA ubiquitin ligase complex subunit)
- POLH (DNA polymerase eta)
- CRYBG3 (crystallin beta-gamma domain containing 3)
- ADCY6 (adenylate cyclase 6)
- GTF2I (general transcription factor IIi)
- CENPC (centromere protein C)
- GHR (growth hormone receptor)
- P2RY6 (pyrimidinergic receptor P2Y6)
- FBXL6 (F-box and leucine rich repeat protein 6)
- FASTKD5 (FASTK mitochondrial RNA regulator 5)
- ATAD3A (ATPase family AAA domain containing 3A)
- APPL1 (adaptor protein, phosphotyrosine interacting with PH domain and leucine zipper 1)
- POLR1B (RNA polymerase I subunit B)
- UTP20 (UTP20 small subunit processome component)
- TIMM50 (translocase of inner mitochondrial membrane 50)
- NRGN (neurogranin)
- FLJ22184
- RPS6KA4 (ribosomal protein S6 kinase A4)
- ACTR3B (actin related protein 3B)
- PLCB3 (phospholipase C beta 3)
- LCP1 (lymphocyte cytosolic protein 1)
- BICRA (BRD4 interacting chromatin remodeling complex associated protein)
- RFTN1 (raftlin, lipid raft linker 1)
- VASH1 (vasohibin 1)
- COG4 (component of oligomeric golgi complex 4)
- NFE2L3 (NFE2 like bZIP transcription factor 3)
- GBP2 (guanylate binding protein 2)
- SUSD4 (sushi domain containing 4)
- CYP2J2 (cytochrome P450 family 2 subfamily J member 2)
- MRNIP (MRN complex interacting protein)
- PHC1 (polyhomeotic homolog 1)
- LSM14B (LSM family member 14B)
- CPTP (ceramide-1-phosphate transfer protein)
- HTRA1 (HtrA serine peptidase 1)
- PPP6R3 (protein phosphatase 6 regulatory subunit 3)
- ZBED1 (zinc finger BED-type containing 1)
- E2F8 (E2F transcription factor 8)
- ZNF787 (zinc finger protein 787)
- P2RY2 (purinergic receptor P2Y2)
- C1orf56 (chromosome 1 open reading frame 56)
- GYS1 (glycogen synthase 1)
- SMA4
- KCNS3 (potassium voltage-gated channel modifier subfamily S member 3)
- POP1 (POP1 ribonuclease P/MRP subunit)
- SH3GLB2 (SH3 domain containing GRB2 like, endophilin B2)
- PAQR3 (progestin and adipoQ receptor family member 3)
- DEAF1 (DEAF1 transcription factor)
- C2CD2 (C2 calcium dependent domain containing 2)
- TGFB3 (transforming growth factor beta 3)
- SMARCAL1 (SNF2 related chromatin remodeling annealing helicase 1)
- EFHD2 (EF-hand domain family member D2)
- SLC12A9 (solute carrier family 12 member 9)
- TOP6BL (TOP6B like initiator of meiotic double strand breaks)
- ARHGAP45 (Rho GTPase activating protein 45)
- TMEM184B (transmembrane protein 184B)
- EPHA4 (EPH receptor A4)
- NUP62CL (nucleoporin 62 C-terminal like)
- PTPRG (protein tyrosine phosphatase receptor type G)
- OGDH (oxoglutarate dehydrogenase)
- ITPKB (inositol-trisphosphate 3-kinase B)
- SLC68A1 (solute carrier family 68 member 1)
- RIBC2 (RIB43A domain with coiled-coils 2)
